Organism: Homo sapiens
Source: CM4AI KOLF21J CRISPRi Gene Perturbation Atlas, Harmonizome

Up-regulated genes (244):
ABCC9 ABLIM3 ACOX2 ACP4 ACTG2 ACTL8 ADAM21 ADGB ADRA1D ADTRP AGBL3 ALAS2 ALX4 ANGPTL7 AOC3 APOH ARCN1 ARHGAP36 ARID2 ARL5C ART5 ATG5 AUTS2 AVP B3GNT4
BCLAF3 BIN2 BMP5 BMPR1A BRDT C11orf87 C15orf62 C1QL3 C1QTNF7 C8G CABP7 CALHM1 CARD6 CATSPER4 CCDC13 CCDC177 CCDC83 CCER2 CCR3 CCR7 CD226 CD8A CDC73 CDCP2 CDIN1
CFAP44 CFB CHIT1 CHRNA10 CHTF8 CIITA CLDN22 CLK1 CMBL CMKLR1 CNGB3 CNTD1 COL11A1 CPO CRB1 CST6 CSTL1 CXorf65 CYGB DCC DDAH1 DDX20 DESI1 DIPK1B DNAAF1
DNAH1 DNAH2 DNM3 DOCK4 DSG3 DUXB EBF3 EIF2B2 EMC4 ERAS ERCC8 ETFRF1 FA2H FABP12 FAM186B FARP1 FCRLB FEZ1 FKBP2 FLI1 FOXP1 FRMPD1 FSD2 FXYD2 GCNT7
GCSAM GDA GFRAL GIP GLYATL1B GNG13 GNGT2 GOLGA6A GPR34 GPR52 GRIA2 GYS2 H4C14 HAL HES4 HNF1B HRG IFI16 IHO1 IL15RA IL18 IL32 IL4I1 INHBC ITGAL
ITM2A KCNE2 KCNE4 KCNJ6 KCTD19 KLF1 KLF12 KLHL33 LCT LGR6 LOC124904542 LSP1 LY6G5C LYG2 MAGEB3 MDFIC2 MEDAG MINAR2 MS4A7 MYO1A MYOZ1 NBPF20 NHLRC4 NKX3-1 NKX6-2
NPAP1 NPHS2 NPIPA8 NPIPB12 NPIPB7 NR5A1 OR2H2 OXER1 OXT PADI3 PAH PARVG PAX7 PCDH20 PDE1A PDE6C PGM5 PHOSPHO1 PIK3R6 PLET1 PLK5 POLR2H PPP1R12A PPP1R3C PPP1R3G
PRICKLE2 PRSS48 PSTPIP1 PTP4A1 R3HDM2 RASSF9 REXO5 RHPN2 RITA1 SAMD5 SBK2 SBK3 SFTPB SH2D1B SKAP1 SLC16A6 SLC23A1 SLC30A4 SLC68A1 SLITRK3 SMC4 SMIM38 SOX21 SOX30 SPATA9
SPDYE18 SPI1 SPINK6 SPMIP8 ST6GALNAC1 SUN5 SYN1 TAFA3 TAS2R31 TAS2R46 TDO2 TEX19 TFF2 TGM2 TIMP4 TLE6 TMEM200C TMPRSS13 TNFAIP3 TNNC2 TNNI1 TRIM55 TRIM72 TRPV3 TTC23
TTLL1 TXNDC8 UGT1A8 UMODL1 UTS2B VAV1 VSIG1 VTI1A WNT10B WNT4 XIRP2 YPEL4 ZAN ZC3H6 ZNF230 ZNF335 ZNF540 ZNF843 ZNF98

Silenced gene: JAG2
